azathioprine-2028
Homo sapiens, Harmonizome dataset CMAP Signatures of Differentially Expressed Genes for Small Molecules

Set type: small molecule perturbation
Association: gene-small molecule associations by differential expression of gene following small molecule perturbation
Measurement: gene expression by microarray

Increased expression (100):
ABCD4 ABHD2 ABL2 ADAMTS1 ALDH3B1 ASPH ATR BAX BCL2 C21orf91 C6 CA12 CA5BP1 CHMP6 CHST5 CLCN6 CLPB CLSPN CNPY3 CNTN1 CTRC CTRL DBN1 DRD5 EPHB2
EPOR ERCC6 FAS FBXW11 FCGR2C FKBP4 FLNC FRY FYB1 GATA2 GCKR GNB1L GOSR2 GOT2 IDH3G IFNA17 IL22RA1 INHA INPP4A ITIH2 KRI1 LENEP LINC03124 LMTK1 MACIR
MAP3K2 MAZ MBTPS2 MFSD11 MICA MLC1 MPZ MUC5AC MYL10 MYO9B N4BP1 NINJ2 NUDT2 OCRL OS9 PDCD4 POLD4 POLR3G RBBP5 RFNG SEMA3G SFTPB SH3BP5 SHARPIN SLC2A5
SMIM8 SNX19 SOX4 SPG7 SPN SPTLC1 SRBD1 SRCAP STARD13 TAC3 TBC1D4 TBCD TES THG1L TMEM62 TPRA1 TRABD TRIP11 TTLL4 YIF1B YLPM1 ZC4H2 ZNF787 ZNF816 ZNHIT2

Decreased expression (99):
- MT1HL1 (metallothionein 1H like 1)
- ERCC3 (ERCC excision repair 3, TFIIH core complex helicase subunit)
- YJU2B (YJU2 splicing factor homolog B)
- PRPF39 (pre-mRNA processing factor 39)
- MPDU1 (mannose-P-dolichol utilization defect 1)
- RAPGEF6 (Rap guanine nucleotide exchange factor 6)
- GOLPH3L (golgi phosphoprotein 3 like)
- TMEM184C (transmembrane protein 184C)
- BAP1 (BRCA1 associated deubiquitinase 1)
- CHST4 (carbohydrate sulfotransferase 4)
- SLC39A1 (solute carrier family 39 member 1)
- MAPKBP1 (mitogen-activated protein kinase binding protein 1)
- HMGB3P1 (high mobility group box 3 pseudogene 1)
- MRPL16 (mitochondrial ribosomal protein L16)
- MRPL19 (mitochondrial ribosomal protein L19)
- TMEM14A (transmembrane protein 14A)
- RWDD3 (RWD domain containing 3)
- SLC35H1 (solute carrier family 35 member H1)
- ZCCHC8 (zinc finger CCHC-type containing 8)
- PKN1 (protein kinase N1)
- RAP1A (RAP1A, member of RAS oncogene family)
- SEC61B (SEC61 translocon subunit beta)
- CNP (2',3'-cyclic nucleotide 3' phosphodiesterase)
- FTH1P5 (ferritin heavy chain 1 pseudogene 5)
- DCAF6 (DDB1 and CUL4 associated factor 6)
- EGLN1 (egl-9 family hypoxia inducible factor 1)
- CDKN1A (cyclin dependent kinase inhibitor 1A)
- SLC10A1 (solute carrier family 10 member 1)
- SERINC1 (serine incorporator 1)
- METTL18 (methyltransferase 18, RPL3 N3(tau)-histidine)
- ZNF804A (zinc finger protein 804A)
- TM7SF3 (transmembrane 7 superfamily member 3)
- TFB2M (transcription factor B2, mitochondrial)
- RAD51AP1 (RAD51 associated protein 1)
- TUBA1A (tubulin alpha 1a)
- TMEM168 (transmembrane protein 168)
- ARMC7 (armadillo repeat containing 7)
- CPOX (coproporphyrinogen oxidase)
- WDR82 (WD repeat domain 82)
- H2BC21 (H2B clustered histone 21)
- ASAP1 (ArfGAP with SH3 domain, ankyrin repeat and PH domain 1)
- PAQR3 (progestin and adipoQ receptor family member 3)
- GNG10 (G protein subunit gamma 10)
- ZNF32 (zinc finger protein 32)
- DCK (deoxycytidine kinase)
- TOB1 (transducer of ERBB2, 1)
- AGL (amylo-alpha-1,6-glucosidase and 4-alpha-glucanotransferase)
- SKI (SKI proto-oncogene)
- ZDHHC13 (zDHHC palmitoyltransferase 13)
- DNAJC3 (DnaJ heat shock protein family (Hsp40) member C3)
- ZNF652 (zinc finger protein 652)
- LINC00339 (long independently transcribed non-coding RNA 339)
- FANCL (FA complementation group L)
- PLGRKT (plasminogen receptor with a C-terminal lysine)
- GIMAP6 (GTPase, IMAP family member 6)
- C1GALT1C1 (C1GALT1 specific chaperone 1)
- TRAPPC11 (trafficking protein particle complex subunit 11)
- THAP1 (THAP domain containing 1)
- S1PR4 (sphingosine-1-phosphate receptor 4)
- CENPQ (centromere protein Q)
- RRN3 (RNA polymerase I transcription factor RRN3)
- ZNF217 (zinc finger protein 217)
- PITPNM1 (phosphatidylinositol transfer protein membrane associated 1)
- FCGR2B (Fc gamma receptor IIb)
- STXBP3 (syntaxin binding protein 3)
- MORC3 (MORC family CW-type zinc finger 3)
- PPIP5K2 (diphosphoinositol pentakisphosphate kinase 2)
- RAB4B (RAB4B, member RAS oncogene family)
- KLF2 (KLF transcription factor 2)
- TNFRSF1B (TNF receptor superfamily member 1B)
- UBXN2B (UBX domain protein 2B)
- DNAJC12 (DnaJ heat shock protein family (Hsp40) member C12)
- SP3 (Sp3 transcription factor)
- RBM15B (RNA binding motif protein 15B)
- TAOK3 (TAO kinase 3)
- DNAJB14 (DnaJ heat shock protein family (Hsp40) member B14)
- CDC42SE1 (CDC42 small effector 1)
- GGH (gamma-glutamyl hydrolase)
- CD2AP (CD2 associated protein)
- ATAD2B (ATPase family AAA domain containing 2B)
- MXRA8 (matrix remodeling associated 8)
- FABP5 (fatty acid binding protein 5)
- PEMT (phosphatidylethanolamine N-methyltransferase)
- PJA1 (praja ring finger ubiquitin ligase 1)
- GAB2 (GRB2 associated binding protein 2)
- ANKRD40 (ankyrin repeat domain 40)
- NRIP3 (nuclear receptor interacting protein 3)
- MED23 (mediator complex subunit 23)
- GPR27 (G protein-coupled receptor 27)
- SELP (selectin P)
- TYW2 (tRNA wybutosine-synthesizing protein 2)
- RNF122 (ring finger protein 122)
- PTTG3P (pituitary tumor-transforming 3, pseudogene)
- ABHD3 (abhydrolase domain containing 3, phospholipase)
- VCPKMT (valosin containing protein lysine methyltransferase)
- SMARCAL1 (SNF2 related chromatin remodeling annealing helicase 1)
- TRMT61B (tRNA methyltransferase 61B)
- DPYD (dihydropyrimidine dehydrogenase)
- FBXL4 (F-box and leucine rich repeat protein 4)
